Organism: Homo sapiens
Source: Enrichr library LINCS L1000 Chem Pert
Set type: genes differentially expressed after treatment with a drug or compound
Resource: https://clue.io/

Up-regulated or higher (31):
- LOC100505650
- LAMA3 (laminin subunit alpha 3)
- SCD (stearoyl-CoA desaturase)
- TF (transferrin)
- PDZD2 (PDZ domain containing 2)
- PEG3 (paternally expressed 3)
- AKR1B10 (aldo-keto reductase family 1 member B10)
- AKR1C3 (aldo-keto reductase family 1 member C3)
- AHNAK2 (AHNAK nucleoprotein 2)
- SERPINA1 (serpin family A member 1)
- TSPAN13 (tetraspanin 13)
- ENPP2 (ectonucleotide pyrophosphatase/phosphodiesterase 2)
- CCND2 (cyclin D2)
- INSIG1 (insulin induced gene 1)
- FBN2 (fibrillin 2)
- SEL1L3 (SEL1L family member 3)
- PNMA2 (PNMA family member 2)
- TSPAN7 (tetraspanin 7)
- NRCAM (neuronal cell adhesion molecule)
- GPX3 (glutathione peroxidase 3)
- PTGDS (prostaglandin D2 synthase)
- TSC22D3 (TSC22 domain family member 3)
- DLK1 (delta like non-canonical Notch ligand 1)
- MMP7 (matrix metallopeptidase 7)
- SLC26A2 (solute carrier family 26 member 2)
- SFN (stratifin)
- EPHX1 (epoxide hydrolase 1)
- C3 (complement C3)
- BHLHE40 (basic helix-loop-helix family member e40)
- ICAM2 (intercellular adhesion molecule 2)
- JUN (Jun proto-oncogene, AP-1 transcription factor subunit)

Down-regulated or lower (17):
- ALCAM (activated leukocyte cell adhesion molecule)
- BID (BH3 interacting domain death agonist)
- CCL18 (C-C motif chemokine ligand 18)
- CCNE2 (cyclin E2)
- CEACAM6 (CEA cell adhesion molecule 6)
- COMP (cartilage oligomeric matrix protein)
- CSGALNACT1 (chondroitin sulfate N-acetylgalactosaminyltransferase 1)
- DUSP4 (dual specificity phosphatase 4)
- FOSL1 (FOS like 1, AP-1 transcription factor subunit)
- FZD7 (frizzled class receptor 7)
- HBEGF (heparin binding EGF like growth factor)
- ID4 (inhibitor of DNA binding 4)
- IER3 (immediate early response 3)
- PHLDA1 (pleckstrin homology like domain family A member 1)
- PIP (prolactin induced protein)
- SDC2 (syndecan 2)
- TENT5A (terminal nucleotidyltransferase 5A)

Gene set: LJP005 BT20 3H-neratinib-10
